Organism: Homo sapiens
Source: Harmonizome dataset GEO Signatures of Differentially Expressed Genes for Viral Infections
Set type: virus perturbation
Association: gene-virus associations by differential expression of gene following viral infection
Measurement: gene expression by microarray

Increased expression (300):
NUAK1, PPIE, RNASE11, FRS2, CLEC4D, DTX2, OR7E47P, LOC339803, ACOD1, LINC00294, HAMP, GPATCH3, GPR180, ADGRL2, DMRTA1, PRDX2, PPP1R13B, LOC100129831, ZNF492, DERA, NXPH1, TMEM25, AP1AR, PSTPIP1, LOC100507599,
FAM199X, TRPM1, TRIAP1, WDR5B, TM4SF1, TBR1, ING4, HERC6, PIWIL4, CITED4, ANKFY1, DRC12, MRM2, RASSF7, CCDC187, TBCCD1, B4GALT5, BRIP1, CDK5R2, PPAN, CPLANE2, C6orf136, DALRD3, MARCHF8, SLAMF6,
NUDC, ACCSL, CASP7, LOC728323, FSAF1, BTK, SPMAP2L, NCOA5, CHPF, MYCBP, SLC18A2, ZNF609, ZFP64, HYOU1, STK3, TWNK, UGT1A8, ING2, LHFPL6, PI4KA, SMYD2, PTGIS, MAP1A, ZNF615, SLC25A22,
ACOX2, GSTM2P1, ZBED3, SPATA2L, SOHLH1, H3C7, DACH1, MBTD1, FUT3, SLC39A14, MTA3, FBXL8, OR1D4, PCYT1B, METTL14, THUMPD2, ATRX, FAP, NSG2, TMEM14A, MBD3, MRGPRG, PDP2, CACNA1B, TOX2,
PRELID3B, NCAN, SATL1, PREP, GLIPR1L1, CKAP4, UBL4A, CTSF, ZFP14, LHX2, LOC283861, LCMT2, ZG16, SLC9A8, NUAK2, SOAT2, DUSP8, NPTX2, LINC02907, CDC42SE1, MDH1B, TMEM132A, CD80, ITIH6, CHCHD2,
ACTR6, RSAD2, MITD1, OR7G2, NXPH4, RPL13, YY1, GNB4, CLVS1, EIF1AY, LYAR, MXI1, ZNF496, TM7SF2, DIO2, MORN3, TADA2A, LRRC1, GNG12, BCL7B, SRPX2, KANSL2, CD300LF, CCT8, NCEH1,
COL7A1, SMPD1, SPRR3, PDE6B, NCOR2, C2orf72, HDAC4, RWDD1, SNX25, RPA1, PDCL2, NR1D1, PRSS37, PBLD, HIVEP1, LRP1B, TIRAP, GRID2, HACL2, MTM1, F3, ZW10, SURF4, SCAF11, PPME1,
CXCL17, FBRS, OMA1, ACAA1, NAIF1, ABCA4, FAM131C, AFAP1L1, INSL6, RPH3AL, ALX4, UBE2A, HOXC9, RAPGEF5, IMPG2, NPM3, ZNF880, VSIG10, LPAR3, RFLNA, B3GALT4, LAMA4, NFAM1, PI4K2A, CCL20,
POLE3, TMEM44, UROS, SUN5, ARHGEF19, CTRC, BRCA2, GDPD5, RPL3L, HEATR5A, COPZ2, GALE, C3, MRPS17, MARCHF10, PRP4K, LGMN, CSF3R, SNAI3, NOX4, NFE2, CALHM4, TCAM1P, PLCL1, ACAD8,
CPT1C, PARL, DGKH, MGAT4A, STK11IP, UFL1, CYP26C1, MRPL41, PRB3, MMP7, CALM3, SIX3, SLC15A4, TNNI3K, EOLA2, TNFRSF11A, TLX1, OR4L1, SLC25A27, PRR16, STX11, HCST, TMEM184A, MAP6, NUDCD2,
SHTN1, SEPTIN4, MLH3, STXBP2, NMUR1, SLC10A7, PRDM10, PYCARD, TRNT1, ZNF467, ACSL1, KRT38, TNIP3, FOXE3, MSTO1, GSS, BCL2L1, EPCAM, HTATIP2, UPP2, GALNT10, APLN, HSBP1L1, ATP6V1F, KLF2,
COL8A1, MYD88, CHST3, PLPP5, POLD1, CBFB, MARCHF2, C19orf47, LIMD1, VCAN, KLHL25, ADA2, CXCL2, CCDC125, HUS1, PDE7B, AREG, TTTY3, ARL6, UCK2, KRT14, SNRK, TLR2, CCDC3, CPSF7

Decreased expression (300):
OPN1LW, NUDT12, CDKAL1, SLC25A30, ZCWPW1, SFT2D3, LINC00307, TP53I11, WTAPP1, UTP20, EHD4, ATL1, SCML2, SCN2B, DUSP22, ZNHIT2, RASGEF1B, CFAP57, RIBC2, SIPA1, RRM1, CYP4V2, OR5H2, PCOLCE2, RBL1,
CA9, ARSK, CKMT1B, USP16, EMILIN2, VSTM2A, FOXJ2, IFRD1, CHAD, RARB, HSF1, EIF4E, TET3, KHSRP, RUSC2, SNRPC, XPNPEP2, RPRD1A, AAAS, DDX47, TLCD2, NEIL2, TMEM123, SLC7A8, PLXNA1,
ANKRD40, PLEKHO1, ARL6IP5, SLC4A5, GARIN5A, KATNAL2, GTF2IRD2, ZSWIM2, ATRN, ENO4, ERFE, SLC9A3-OT1, SGSH, PPP2R2C, TEKT3, SPZ1, GLT8D1, SPTA1, DNAI1, PPFIBP2, GPR132, EDEM3, MYO15B, GEMIN8, GPR155,
C2CD4A, PHACTR1, KMO, ZNF397, TTC24, CEACAM6, ZMAT1, UVSSA, DUX1, MYL11, GPR63, PUS7, LRP6, CLRN1, ZNF726, ZBTB26, CRIP1, H4C3, TENM2, EEF2K, IFNA10, MPST, SHANK2, RIMBP2, PKD2L1,
LDLRAD3, TAB2, WNT16, KIR3DL1, PIGA, B4GALT7, OR2C3, IGBP1, HLA-DQB2, AFG2B, GCAT, ARHGEF9, RPGRIP1L, WASHC1, TRMT10A, EFCAB6, BTG1, SYTL5, SPOCK2, WDR74, DDO, NRXN2, TBC1D9B, RBM26, BPGM,
FOLR1, ZMPSTE24, BEX4, RPLP2, RARS2, CRYBA1, ERCC6L2, GNG3, SLC17A2, SERPINH1, DPEP2, HPS6, RIMS1, CELA2B, CLEC12A, KIAA0408, ZFYVE19, TTLL8, DAGLA, GHRL, DIXDC1, MC3R, KIF26A, C9orf152, KDM3A,
PCDHA10, TMEM26, SNTB1, EDAR, CTSZ, HOXB2, B3GNT9, RPP38, ITGB2, CD6, CFAP210, NCAPG, HOXC4, TAMALIN, MGAT5, FANCB, TMA7, CYP7A1, FAM30A, PSD2, MUC4, RETREG2, HSFY1, LRRC26, COL11A1,
ABO, MAP3K6, NPBWR2, SLC32A1, SLC6A2, ACOT12, SLC35F3, LOC401176, NMBR, SAAL1, NXT2, GLB1L, CENPV, OR1G1, PODN, WDR86-AS1, SRF, NDUFS7, DLG1, ABCD2, RASSF5, KLF4, KLF12, C8orf34, EIF5AL1,
EGFL7, IL25, RO60, SP8, MIA2, NPAS1, PSMB7, L3MBTL2, NTRK1, GRIK2, SLC45A2, TSC22D2, CYFIP2, SERPINA5, RAB39A, ZNF365, ACP6, CHRDL2, LLGL2, IL10RB, PMP2, EPHA3, SSBP4, SNX33, CORO1C,
NIPAL4, SH2D5, GINM1, UBA7, HOXB9, GPR101, FAM53C, HS3ST3B1, DIMT1, FANCC, ZNF343, ISL1, PIM3, SHCBP1L, COL6A5, AQP1, SHFL, MEX3A, ENDOU, KCTD14, PKP2, CDH22, NOTCH1, INAVA, SLCO1B3,
SIX5, GNG2, CHMP2A, SLC35D1, ABAT, CCDC191, FRMPD1, CARNS1, RBM34, FGF12, PPP1R35, CXorf38, NCMAP, MMP13, SYT10, SAXO2, FHDC1, PTP4A1, ADGRG2, ZNF768, TRPM2, MYBBP1A, KLHDC7A, POLR2D, SEMA6C,
DCC, XBP1, NUP160, NCAM1, PUDP, CCNYL1, DNAJB1, PON2, PRPS2, SEMA3A, ZNF432, TICAM2, UMOD, ACOT4, OTOG, SECISBP2, C17orf58, MYL6, MED11, DYNLRB2, NEU2, SPAG7, CLK4, CFAP52, APOBEC2

Gene list: A-VN-1203-2004(H5N1)_Day2-10^4pfu_22074594_GSE33263
Study: GSE33263
Link: http://www.ncbi.nlm.nih.gov/geo/query/acc.cgi?acc=GSE33263
